Organism: Homo sapiens
Source: Enrichr library LINCS L1000 Chem Pert
Set type: genes differentially expressed after treatment with a drug or compound
Resource: https://clue.io/

Up-regulated or higher (42):
- KCNQ2 (potassium voltage-gated channel subfamily Q member 2)
- IGHMBP2 (immunoglobulin mu DNA binding protein 2)
- ITSN1 (intersectin 1)
- TAPBPL (TAP binding protein like)
- IGF1R (insulin like growth factor 1 receptor)
- NCAPD2 (non-SMC condensin I complex subunit D2)
- TMEM106C (transmembrane protein 106C)
- BCKDHB (branched chain keto acid dehydrogenase E1 subunit beta)
- NRIP3 (nuclear receptor interacting protein 3)
- NPR2 (natriuretic peptide receptor 2)
- KAT8 (lysine acetyltransferase 8)
- MPZL1 (myelin protein zero like 1)
- IGFALS (insulin like growth factor binding protein acid labile subunit)
- KAZALD1 (Kazal type serine peptidase inhibitor domain 1)
- MLEC (malectin)
- DTNB (dystrobrevin beta)
- TRAPPC3 (trafficking protein particle complex subunit 3)
- PDK3 (pyruvate dehydrogenase kinase 3)
- ABCB6 (ATP binding cassette subfamily B member 6 (LAN blood group))
- POU4F2 (POU class 4 homeobox 2)
- TM9SF1 (transmembrane 9 superfamily member 1)
- CDH3 (cadherin 3)
- TBXA2R (thromboxane A2 receptor)
- IDUA (alpha-L-iduronidase)
- TBC1D1 (TBC1 domain family member 1)
- ZBTB24 (zinc finger and BTB domain containing 24)
- FBXO9 (F-box protein 9)
- H2BC8 (H2B clustered histone 8)
- TXNRD1 (thioredoxin reductase 1)
- PHC1 (polyhomeotic homolog 1)
- EID1 (EP300 interacting inhibitor of differentiation 1)
- PSG3 (pregnancy specific beta-1-glycoprotein 3)
- NFKBIB (NFKB inhibitor beta)
- ITPK1 (inositol-tetrakisphosphate 1-kinase)
- PGGT1B (protein geranylgeranyltransferase type I subunit beta)
- CEP76 (centrosomal protein 76)
- ARID4B (AT-rich interaction domain 4B)
- IL16 (interleukin 16)
- PROM1 (prominin 1)
- PRPF4 (pre-mRNA splicing tri-snRNP complex factor PRPF4)
- CYP2E1 (cytochrome P450 family 2 subfamily E member 1)
- CPD (carboxypeptidase D)

Down-regulated or lower (20):
EPB41L1, DCT, ITGB5, ADCY2, CPS1, BEX4, ATG3, CYP2A7, DUSP22, DHRS9, BBIP1, CPS1-IT1, ARHGAP35, ATXN7L1, PLXNA1, SIKE1, COQ8A, GULP1, CACNB1, BCR

Gene set: CPC006 HA1E 24H-gmx-1778-0.08
